VSIG10
Homo sapiens, CM4AI KOLF21J CRISPRi Gene Perturbation Atlas, Harmonizome

Up-regulated genes (274):
ABCG4, ABHD1, ABI3, ACADL, ADCYAP1R1, ADORA3, AKAP10, ANP32D, ANXA2R, APBA2, APLNR, APOBEC4, APOBR, AQP1, ARHGAP39, ARHGEF1, ARSF, ATP6V1B1, B3GNT8, BAP1, BARHL1, BAZ2B, BDKRB1, BOD1L2, BTNL8,
C11orf91, C1orf232, C1QL2, C2CD4B, C8orf48, CACNA2D4, CACNG3, CALHM5, CAPN8, CARD16, CASQ2, CCDC170, CCDC186, CCL17, CCL3L3, CD5, CD8B, CDCP2, CDK13, CDKN2A, CDV3, CEACAM8, CFB, CGB7, CHGA,
CHPF2, CHRNA1, CIB3, CIMIP7, CNGA3, CORO1C, CPLX1, CT55, CXCR6, CYP2A6, CYP2C19, CYP2E1, CYP3A4, CYS1, DBX2, DIPK1C, DIRAS3, DLK2, DRD1, EGR3, EGR4, EPCIP, ERC1, ERC2, ERICH4,
ESPNL, ETFDH, EXOC3L4, EZHIP, FAM186A, FAM209B, FANCL, FBXO32, FEZF2, FGF10, FGF4, FMOD, FRG2C, FSCN1, FSHR, GALNT5, GAS2L3, GAST, GBP4, GFPT1, GOLGA8K, GOLGA8R, GPR162, GPR21, GPR4,
GPR62, GPX5, GPX6, GRIA2, GSC, GSDMC, GUCY2D, H2BW1, HEPACAM, HRH1, HUS1B, ID1, IL11RA, IL17B, IL31RA, IL36R, INTS15, IQCE, IRGQ, ITIH2, KATNIP, KAZALD1, KCNH3, KDM6A, KIAA1755,
KLK2, KMO, LAMP3, LCNL1, LCP2, LCT, LHPP, LHX2, LMCD1, LOXL3, LPCAT2, LRG1, LRRC1, LRRC70, LYLDT1, MAEL, MAGEA12, MAPK8, MAS1, MIS18BP1, MORC1, MPL, MRLN, MS4A18, MSANTD1,
MUC13, MYH4, MYLK, MYO1G, NACA2, NCAPG, NCKAP1L, NDUFA9, NEGR1, NFE2, NGB, NIBAN3, NKX2-5, NLRP5, NNT, NPIPA9, NPM3, NTSR2, NUTF2, NWD1, NXPH1, NYX, OPRL1, OR14A2, OR5A1,
OR7C1, OR9Q1, OSGIN2, OTOG, P4HTM, PATE2, PCDH7, PCDHA8, PCDHGB1, PDC, PDE1B, PDF, PDZD4, PGM5, PODNL1, POMC, PPP4R3A, PRAG1, PRDM6, PRR33, PRSS57, PTPN3, RAB6C, RADIL, RAG2,
REG4, RELCH, RNASE11, RNASE9, RS1, RTF1, RYBP, RYR3, S100A7, SCGB3A1, SDC1, SEC16A, SEC22C, SERPIND1, SH2D7, SLC22A13, SLC26A9, SLN, SMIM31, SMIM38, SMR3B, SNAP29, SNRNP27, SNTB2, SOAT2,
SPACDR, SPATA25, SPATA31A1, SPINT3, SPMIP11, SPNS3, SPOCK2, SPRR2F, SRPK3, SRSF4, SSC5D, ST18, STAC2, STOML3, SUPT20HL1, TACO1, TAF7L, TEX11, TIAM1, TLR8, TMC2, TMEM126B, TMEM150A, TMPRSS3, TNFRSF14,
TOPAZ1, TRIM54, TSPAN8, TUBA3D, TUBA4B, TYRP1, UBTF, UNC45B, USF3, VAT1L, VCX3A, VWCE, WFIKKN1, WNT11, XAF1, XCR1, ZAR1L, ZCCHC12, ZNF358, ZNF534, ZNF787, ZNF84, ZNF98, ZPBP
